Organism: Homo sapiens
Source: Enrichr library LINCS L1000 Chem Pert
Set type: genes differentially expressed after treatment with a drug or compound
Resource: https://clue.io/

Up-regulated or higher (96):
ANKRD12 EAF2 HSP90B1 SH3BP5 FN1 CTF1 ALDH18A1 ADH5 HLF CLCNKB DNAH9 HSP90AA1 CNOT6 PCDH1 ALDOB ERGIC3 EP300 NRP2 RALGDS HSPG2 CLCN4 WFDC8 HTR5A BTG3 EIF3A
ATP6V1E1 NPM1 DCAF11 RITA1 ABCB1 SYNGR3 CASKIN2 ERLIN1 MIR9-1HG GH1 DICER1 TCERG1 CCHCR1 CHRNA3 PTK2B HDLBP AAGAB GRM4 NNT IFNGR1 ARID1A IBTK AMZ2 CDHR1 HBB
HEBP1 DRD1 CYP51A1 AKR1A1 APBA1 POLD4 CANT1 BMP10 KCND3 EPHA7 XYLB AGFG2 LY75 CACTIN DTL ADGRE5 PHGDH GATA2 PTPN21 EPOR HLTF ARIH1 FBL ANK1 RPAP1
CRBN C1orf35 CRIPT CLN3 ADCY2 DMWD BNC2 ABCC2 SLC14A2 HNRNPDL AKIRIN2-AS1 ABLIM1 CLDN15 DNAJC9 PIP4K2C SMC1A PPARG CD81 NPM3 IL17RC HSD17B12

Down-regulated or lower (52):
- BZW1 (basic leucine zipper and W2 domains 1)
- ADRA1A (adrenoceptor alpha 1A)
- TEX41 (testis expressed 41)
- ARHGAP15 (Rho GTPase activating protein 15)
- INO80B (INO80 complex subunit B)
- MRPS2 (mitochondrial ribosomal protein S2)
- AMDHD2 (amidohydrolase domain containing 2)
- CLDN18 (claudin 18)
- IL16 (interleukin 16)
- DDX3X (DEAD-box helicase 3 X-linked)
- BIN3-IT1 (BIN3 intronic transcript 1)
- LHCGR (luteinizing hormone/choriogonadotropin receptor)
- CDC23 (cell division cycle 23)
- CMPK1 (cytidine/uridine monophosphate kinase 1)
- BCL7A (BAF chromatin remodeling complex subunit BCL7A)
- GNL3L (G protein nucleolar 3 like)
- ACOT7 (acyl-CoA thioesterase 7)
- PPP2R5D (protein phosphatase 2 regulatory subunit B'delta)
- CDK1 (cyclin dependent kinase 1)
- OR7C1 (olfactory receptor family 7 subfamily C member 1)
- CHL1 (cell adhesion molecule L1 like)
- HTR2C (5-hydroxytryptamine receptor 2C)
- APLNR (apelin receptor)
- GABBR2 (gamma-aminobutyric acid type B receptor subunit 2)
- ITM2B (integral membrane protein 2B)
- MARCKS (myristoylated alanine rich protein kinase C substrate)
- LIG3 (DNA ligase 3)
- HTR3A (5-hydroxytryptamine receptor 3A)
- GJD2 (gap junction protein delta 2)
- ETF1 (eukaryotic translation termination factor 1)
- CEP170 (centrosomal protein 170)
- CDC42EP1 (CDC42 effector protein 1)
- MAPKAPK2 (MAPK activated protein kinase 2)
- CPNE3 (copine 3)
- IARS2 (isoleucyl-tRNA synthetase 2, mitochondrial)
- DKFZP434A062 (uncharacterized LOC26102)
- PPP6R1 (protein phosphatase 6 regulatory subunit 1)
- MACF1 (microtubule actin crosslinking factor 1)
- GUF1 (GTP binding elongation factor GUF1)
- GTF2E2 (general transcription factor IIE subunit 2)
- CDC42BPA (CDC42 binding protein kinase alpha)
- BRD4 (bromodomain containing 4)
- ITCH (itchy E3 ubiquitin protein ligase)
- LDAH (lipid droplet associated hydrolase)
- LRPAP1 (LDL receptor related protein associated protein 1)
- H4C4 (H4 clustered histone 4)
- DUSP3 (dual specificity phosphatase 3)
- EIF3M (eukaryotic translation initiation factor 3 subunit M)
- FYN (FYN proto-oncogene, Src family tyrosine kinase)
- NUS1P3 (NUS1 pseudogene 3)
- DNASE2 (deoxyribonuclease 2, lysosomal)
- RECK (reversion inducing cysteine rich protein with kazal motifs)

Gene list: CPC006 LOVO 6H-isoliquiritigenin-10.0
